BRD-K13646352_-666_A375_6.0_h_10.0_um
Homo sapiens, Harmonizome dataset LINCS L1000 CMAP Signatures of Differentially Expressed Genes for Small Molecules

Set type: small molecule perturbation
Association: gene-small molecule associations by differential expression of gene following small molecule perturbation
Measurement: gene expression by L1000 assay

Increased expression (47):
1060P11.3, ALCAM, ANPEP, ARMCX2, ASNS, BCL6, CD55, CXCL12, DDIT4, DDX3Y, DHCR7, DUSP1, FKBP11, GAB2, HERPUD1, HPGD, IRF4, LONP2, MAGEA3, MAGEA6, MCOLN1, NEFM, NFKBIA, NNMT, NUPR1,
OGT, PAN2, PCP4, PON3, PRSS2, PRSS21, PSAT1, RGS2, RPS4Y1, RRP8, SHMT2, SRGN, SWAP70, SYNE3, TCF4, TCL1A, TES, TFPI, THY1, TPBG, TUSC3, TXNIP

Decreased expression (61):
ACTA2 ALDH1A3 ATP1B1 B4GALT5 BAG3 BMP2 BPGM CCL5 CCNB1 CCNE2 CEACAM5 CEACAM6 CLDN4 CTSW CX3CR1 CYCS CYP1B1 DNAJB1 ENC1 EPHA3 FYB1 GCLC GDF15 GEM GPRC5A
H3-3B HDAC9 HOMER1 HS3ST1 HSPA1A HSPB8 IL32 IL7R IPO13 JAG1 JMJD6 KLHL21 LGALS3 MAP4K4 MGP MMP12 MYH11 NUDT4 PDLIM3 PGBD5 PPP2R5E PRDX2 RHOB RPIA SATB2
SERPINI1 SMAD7 SOX9 SPINK1 TGFA THBS4 TNFSF10 TOX3 VAMP8 VLDLR VPS28
